Gene list: Down-regulated Genes In iPSCs From HD Patients Vs Control PMID30713489
Species: Homo sapiens
Database: Enrichr library HDSigDB Human 2021
Study: PMID:30713489
Set type: gene signatures collected for Huntington's disease research
Resource: https://www.hdinhd.org/

Genes (29):
- ACKR3 (atypical chemokine receptor 3)
- ACTA1 (actin alpha 1, skeletal muscle)
- BID (BH3 interacting domain death agonist)
- CNTNAP3 (contactin associated protein family member 3)
- CNTNAP3B (contactin associated protein family member 3B)
- CNTNAP3C (contactin associated protein family member 3C)
- CTPS1 (CTP synthase 1)
- DPYSL4 (dihydropyrimidinase like 4)
- FLRT2 (fibronectin leucine rich transmembrane protein 2)
- GNAS-AS1 (GNAS antisense RNA 1)
- GSTM1 (glutathione S-transferase mu 1)
- GSTM5 (glutathione S-transferase mu 5)
- KCNMA1 (potassium calcium-activated channel subfamily M alpha 1)
- KLK5 (kallikrein related peptidase 5)
- LHFPL6 (LHFPL tetraspan subfamily member 6)
- MATN2 (matrilin 2)
- MXRA8 (matrix remodeling associated 8)
- NT5C3B (5'-nucleotidase, cytosolic IIIB)
- OTOF (otoferlin)
- PPP1R17 (protein phosphatase 1 regulatory subunit 17)
- SAMD15 (sterile alpha motif domain containing 15)
- SLC24A3 (solute carrier family 24 member 3)
- SLC5A6 (solute carrier family 5 member 6)
- SNHG7 (small nucleolar RNA host gene 7)
- SUSD5 (sushi domain containing 5)
- TGFBI (transforming growth factor beta induced)
- THNSL2 (threonine synthase like 2)
- TOE1 (target of EGR1, exonuclease)
- U2AF1 (U2 small nuclear RNA auxiliary factor 1)
